# Genes Down-Regulated In Microglial Cells Of HD Patients Vs Control PMID32681824

Organism: Mus musculus
Source: Enrichr library HDSigDB Mouse 2021
Set type: gene signatures collected for Huntington's disease research
Resource: https://www.hdinhd.org/

Genes (375):
A2m, Abi1, Acer3, Actb, Actg1, Actr2, Actr3, Adam28, Adap2, Adgrg1, Adk, Akr1a1, Alox5, Alpk1, Ank2, Ankrd10, Ankrd44, Ankub1, Anxa4, Aoah, Ap1b1, Apbb1ip, Apoo, Appl2, Arb2a,
Arfip1, Arhgap12, Arhgap17, Arhgap20, Arhgap25, Arhgap26, Arpp21, Ascc3, Atm, Atp8b1, Atp8b4, B2m, B3gnt5, Bach1, Bcar3, Bhlhe41, Bin1, Bin2, Blnk, Bmp2k, Btg2, C1qa, C1qb, C1qc, C3,
Cacna1d, Calm1, Capza2, Capzb, Ccnl1, Cd14, Cd53, Cd63, Cd74, Cd83, Cd84, Cdk6, Cebpb, Cebpd, Chchd7, Chd9, Chsy1, Ckb, Cpeb4, Cryab, Csf1r, Csnk1a1, Ctsc, Ctsl, Cul1,
Cx3cr1, Cyfip1, Cyth4, Dctn4, Ddx5, Dennd3, Diaph2, Dleu7, Dnajc13, Dock8, Dscam, Dtnb, Dynll1, Eef1a1, Eif1, Eif4a2, Eif5, Eml4, Eno4, Entpd1, Epb41l2, Epc1, Erc1, Erc2, Erich1,
Esf1, Etv5, Evl, Fam149a, Fam168a, Far2, Fcer1g, Fcgbpl1, Fgd2, Fnbp4, Foxn3, Frmd4a, Fth1, Fus, Gapdhrt2, Garem1, Gas6, Gcc2, Gdi2, Glcci1, Gldn, Golga4, Gpatch2, Gpatch2l, Gpcpd1,
Gpr34, Grid2, Gsn, Hdac9, Hectd2, Herc1, Hivep3, Hmgn1, Hnrnpa2b1, Hnrnpc, Hnrnpdl, Hsp90b1, Hspa1a, Hspa1b, Hspa5, Htra1, Ibtk, Id2, Ier2, Ier3, Ifngr1, Igsf21, Igsf6, Ikzf1, Il17ra,
Il18, Il21r, Il6st, Ipcef1, Irf8, Itfg1, Itga9, Itgam, Itgb2l, Itgb5, Itm2b, Itpr2, Jak2, Jazf1, Jmjd1c, Kbtbd12, Kcnip1, Kcnip4, Kcnq3, Klhl5, Lap3, Lcp2, Lgmn, Lhfpl2, Lmo2,
Lpar6, Lpcat2, Lrch1, Lrrk1, Lst1, Ly86, Lyn, Lyst, Mafb, Map3k5, Map4k4, Mcf2l, Med12l, Mef2a, Mef2c, Mertk, Mgat4a, Mis18bp1, Mknk1, Mnat1, Mphosph8, Mpzl1, Mtss1, Mycbp2, N4bp2l2,
Naaladl2, Nav2, Nav3, Nck1, Nck2, Nckap1l, Nckap5, Nfkbiz, Npc1, Npl, Nup160, Ogfrl1, Olr1, Oprm1, Osbpl6, Otulinl, P2ry12, Pabpc1, Pag1, Paqr3, Parp14, Pbp2, Pcp4, Pdk4, Penk,
Phactr1, Phykpl, Pkn2, Pla2g4a, Plcl2, Pld1, Plek, Plekha7, Plekho1, Plp1, Pms1, Pnisr, Pnn, Prkca, Prkd3, Prmt2, Prpf4b, Psma1, Ptpn2, Ptprc, Ptprj, Rab11a, Rabgap1l, Rasa3, Rasgef1c,
Rassf4, Rassf8, Rb1, Rcbtb2, Rcsd1, Rgs1, Rgs10, Rnf111, Rnf149, Rpl10-ps3, Rpl11, Rpl14, Rpl15, Rpl19, Rpl23a, Rpl29, Rpl30, Rpl32, Rpl5, Rpl6, Rplp1rt, Rps19, Rps23, Rps24, Rps25,
Rps27a, Rps4x, Rps6, Rps7, Rsrp1, Rtn4, Rttn, Rubcnl, Ryr2, Ryr3, S100a11, S100z, Samsn1, Sat1, Scfd2, Scin, Sclt1, Sdk1, Senp6, Serf2, Serp1, Serpinb9h, Setbp1, Setx, Sfpq,
Sh3bgrl, Sh3rf3, Shtn1, Sipa1l2, Skap2, Slc1a3, Slc2a5, Slc4a7, Slc7a6, Slc9a9, Smurf1, Socs6, Son, Sp100, Sp110, Spata6, Spp1, Spred1, Sptlc2, Sptlc3, Srgap2, Srsf7, St6gal1, St6galnac3, Sumf1,
Syk, Syndig1, Syt17, Tab2, Taf1d, Tcf12, Tgfbr1, Tgfbr2, Tiam1, Tln2, Tlr1, Tlr2, Tmem156, Tmem163, Tmem176b, Tmigd3, Tmsb10, Tmsb4x, Tpm3, Tpt1, Trank1, Trip12, Ttc14, Ttc17, Ttc28,
Tuba1a, Tuba1b, Ubb, Ubc, Ube2j1, Uggt2, Uso1, Usp15, Uvrag, Vps13c, Vrk2, Vsig4, Wdfy3, Wdfy4, Wdpcp, Wsb1, Xaf1, Xrcc5, Ythdc2, Zdhhc21, Zeb1, Zfp36, Zfp36l1, Znrf2, Zranb2

Study: PMID:32681824
